Organism: Homo sapiens
Source: Enrichr library LINCS L1000 Chem Pert
Set type: genes differentially expressed after treatment with a drug or compound
Resource: https://clue.io/

Up-regulated or higher (40):
ABHD6, ACBD3, AOX1, AP1M2, AURKA, BLM, BSPRY, C6orf62, CBFA2T2, CENPC, CNOT3, DICER1, DVL1, EML3, EXT1, FAM131B, GINS4, HDGFL3, HSP90B1, HSPH1, IGHM, IMPG1, ITIH3, KRT4, LAMB4,
LRTM1, MAU2, MELK, NPM1, NREP, NRG1, OXA1L, PEA15, PHGDH, POLG2, PTMA, UBE2L6, UTP25, VPS26C, ZNF586

Down-regulated or lower (30):
- ADCY9 (adenylate cyclase 9)
- AMDHD2 (amidohydrolase domain containing 2)
- ARHGAP35 (Rho GTPase activating protein 35)
- ARSL (arylsulfatase L)
- ASMT (acetylserotonin O-methyltransferase)
- ATP6V0E1 (ATPase H+ transporting V0 subunit e1)
- BBS10 (Bardet-Biedl syndrome 10)
- C10orf95 (chromosome 10 open reading frame 95)
- CAPN1 (calpain 1)
- CASP6 (caspase 6)
- CD3E (CD3 epsilon subunit of T-cell receptor complex)
- CDC5L (cell division cycle 5 like)
- CIB2 (calcium and integrin binding family member 2)
- CNOT4 (CCR4-NOT transcription complex subunit 4)
- CYP1A2 (cytochrome P450 family 1 subfamily A member 2)
- DICER1 (dicer 1, ribonuclease III)
- DUSP1 (dual specificity phosphatase 1)
- FASTKD1 (FASTK mitochondrial RNA regulator 1)
- FGA (fibrinogen alpha chain)
- HOXA6 (homeobox A6)
- HPCAL4 (hippocalcin like 4)
- MFSD1 (major facilitator superfamily domain containing 1)
- NOL3 (nucleolar protein 3)
- NPAS2 (neuronal PAS domain protein 2)
- PDE4DIP (phosphodiesterase 4D interacting protein)
- PPP1R14B (protein phosphatase 1 regulatory inhibitor subunit 14B)
- PPP2R5D (protein phosphatase 2 regulatory subunit B'delta)
- RASGRF1 (Ras protein specific guanine nucleotide releasing factor 1)
- ZNF132 (zinc finger protein 132)
- ZNF253 (zinc finger protein 253)

Gene set: CPC013 HCC515 6H-np-006304-10.0
